# Sma Healthy Motor Neurons GSE108094 1

Organism: Homo sapiens
Source: Enrichr library RNAseq Automatic GEO Signatures Human
Set type: genes differentially expressed between conditions of a GEO RNA-seq study

Up-regulated or higher (250):
ACYP1, NOTCH2NLA, PHC3, SPG11, CTIF, RP11-159J3.1, EEF1A1P36, CLCC1, EEF1A1P22, VDR, HPCAL1, COG5, TCEA3, EEF1A1P28, FOXD1, PSG2, NMNAT1, C9orf78, KIF16B, PRRC1, JOSD1, PRXL2C, TPPP3, C1orf216, RAC2,
TSC22D4, CRAT, C5orf24, BBX, EEF1A1P2, EEF1A1P10, ACTBP7, EEF1A1P4, ZNF492, CMBL, CTD-2061E19.1, NOL3, SLC41A2, TOR1B, MAP2K3, PHLDA2, FYTTD1, MTCO1P2, PXK, ATG12, RPS18P12, ZDHHC2, CAST, RP11-133K1.1, EGR1,
SMIM10, BTBD1, RGS17, ACBD3, NPIPA8, GPSM1, C2CD2, SLC35F4, RPSAP61, TBC1D25, STN1, MORC4, ELK1, CMPK1, HBP1, MTLN, RPL13AP6, PABPC5, SNAPC2, SDCCAG8, NUDT2, GAPDHP63, GOLGA2, FHL1, VKORC1,
CA5B, ELK4, RAB29, SLFN11, LGALS8, PRDX4, HSPB3, SGTB, RP11-61L23.2, TBC1D5, FAM120C, RPS3P6, TRAPPC3, PTGS1, UBBP1, SAP30L, DSTYK, IER5, STBD1, NIPSNAP3A, COPZ1, LACTB, SNX7, FADS3, PSG6,
TRIQK, RPS10P5, ETHE1, RP11-447H19.1, DENND4A, SHANK1, NMRK1, ASH1L, PSMD10, TERF2IP, FBXW10B, RPL10AP6, MAFK, TANC2, EEF1A1P17, TAF12, HR, MOB3C, EEF1A1P25, MTND4P12, EEF1A1P7, UFL1, SFXN3, HEBP1, HSD17B6,
BET1, ZBTB41, ATG4A, DCTN4, NCS1, POLK, RPL37P6, SLC30A7, HSP90AB3P, EEF1A1P29, EEF1A1P1, NAMPT, PELO, WDR31, MGAT4B, CGAS, RP11-104D3.2, KIFAP3, ANKIB1, DENND1B, GALNT4, MSL3, UBE2E2, LANCL1, RAB3GAP2,
MSMO1, SKIC3, TBC1D9B, LINC00431, MCTP2, RPL10AP2, ACOT9, PIWIL4, NKIRAS1, B4GALNT1, PLEKHN1, UTP25, RPL23AP49, MELTF, TXLNA, RP11-439L8.2, WDR47, EEF1A1P16, ADCK2, CAPZA2, RPS6KA3, RSPH3, RP11-778D9.4, PERM1, CNRIP1,
PTGER2, GAPDHP65, AP1S1, BRD3OS, JUNB, YBX1P10, NUB1, IFT20, NHERF2, IL12A, FHOD1, MMP17, RP2, PLEK2, AC244489.1, AC004386.4, AMPD2, DDAH1, MTND4P35, UAP1, NXPH4, LPGAT1, AGPAT2, CIB1, CATSPERE,
KLHL21, EFHD2, IFT57, APBA1, LPIN1, CDK20, TECPR1, PRRG1, CDKN2D, CHURC1, DNASE2, HMGCL, RP11-903H12.5, NENF, EEF1A1P38, PDLIM4, DYRK3, RP11-553P9.1, EZH1, STX6, SMC5, CEACAMP10, TP53I13, OSTF1, GHDC,
WDR41, EEF1A1P14, UBE2B, CAMSAP2, MTCO1P40, IL7, FEM1C, NBPF15, CYP19A1, RP11-824M15.3, VPS8, NBPF20, RPL3P7, STXBP1, SLC4A7, WNT9A, MED10, PRAF2, GCLM, MEAF6, EEF1A1P24, EEF1A1P8, SMAP2, RPL35P2, EDEM3

Down-regulated or lower (249):
MYL1, ARL6IP1, TTC29, FOXS1, HHIP, CTD-2311M21.2, DRD2, SYCP2L, ACAD8, AXIN2, DMRT3, SYT6, TSPAN18, COX5BP6, ABI3, SLC2A1, LIG1, AC011043.1, CCDC69, RTP1, SYT4, FGFBP2, HOXD11, TFF3, MYL11,
CCDC68, DPPA3, RNASE1, NEUROG3, ASTN1, CARD11, SPINK5, FAM120A2P, EVX1, GNRH2, CDKN1C, SALL4, ALPK3, TCF7L2, LGR5, ZNF721, PLAAT5, FSTL5, ACSM1, N4BP2, RLN2, CPLX1, RUBCNL, JPH4, ELF3,
ITM2A, EXOSC8, PLA2G7, DUSP13B, C5orf46, HCRTR2, S100P, TTLL10, KCTD15, ALDH1A2, SLPI, TTLL6, KCNA3, UGT3A2, PHOSPHO1, TACR3, FUS, NLRP7, NAP1L6P, ZNF195, PDE1A, CDX4, UBXN10, ARHGAP42, FNDC5,
SERTM2, PCSK1N, FBXO46, MPZL3, PSPC1, HOXB3, HINFP, COL24A1, TTC12, OCLN, RNF180, RP1-302G2.5, LGR6, GNGT2, HOXB7, AK4P1, CAMK2A, TRH, IP6K3, RAD51AP1, FMN1, HOXB6, SKA3, C19orf33, PRKCQ,
CHST13, ZNF280A, ST6GALNAC1, ALPG, TNNC1, ANOS2P, CYP2W1, ARHGEF15, CRYBA4, LRRTM4, CDH12, GRIA2, PRODH, SLC22A2, LSR, NELFA, MARCHF11, TNNT3, CALB1, TM7SF2, TRIM63, GET1P1, HRC, HLA-DOA, SEMA4C,
NGFR, APOC1, DLEU7, TMPRSS5, ERVFRD-1, MT1H, LY6L, SLCO1C1, ALG1L1P, SCN1A, GRM3, ZDHHC11, TSSC2, C4orf51, TNFSF11, REM1, HOXB5, BHMT, GPBAR1, ZNF431, TREM2, C11orf21, GRIK3, HOXB2, UGT3A1,
HSPA12B, PLSCR5, SPIB, U82695.9, BCRP3, CRYGD, GHRHR, CPLX2, LGALS12, SGPL1, VWC2, TARBP2, DIO3, PDZD2, CYP2C8, GBA2, CXCL13, RAB38, F13A1, RPS6P12, HOXD12, SHD, DPYS, CEL, SPNS2,
ZNF92, ADGRA3, DNMT3L, CHDH, COL11A2, VCAM1, GABRR1, COL25A1, CLN6, H2AX, FBXL21P, HERC2P3, TSPAN8, ZNF107, RP11-345F18.1, HAS1, FGFBP1, CLEC1A, THBS4, AMER1, ZNF814, TDG, UMODL1, SYN3, TMEM266,
DDIT4, TRIM15, CAPN6, TRPC7, SLC12A1, HAPLN4, MYO5C, KPNA2, AC008268.2, CNMD, THSD7A, HBE1, ETNPPL, HOXD10, AC007325.2, FBXL19, PHACTR3, RANBP3L, GAL3ST3, ADGRL2, FAM20A, FOLR1, SLC52A3, ASRGL1, KLKB1,
IGSF9B, UTF1, AC093838.4, EPB41L3, TMTC4, FRMPD2, PF4, KCNE5, GDF3, TACC3, SPATA31C2, CPN1, TNFRSF21, HLA-DPB2, ZFP57, SCX, PRMT1, GIPC3, NXPH2, LRRC3B, SLC3A2, CD8B, LPL, NECTIN1

Study: GSE108094
